Gene set: TTC30B
Species: Homo sapiens
Database: Harmonizome dataset CM4AI KOLF21J CRISPRi Gene Perturbation Atlas
Description: tetratricopeptide repeat domain 30B.  (NCBI Entrez Gene Database, 150737)
Set type: gene perturbation
Association: gene-gene perturbation associations by differential expression of gene A following perturbation of gene B
Measurement: gene expression by RNA-seq

Increased expression (215):
GADD45B, BCL2L15, IL4I1, ABTB1, GRIN1, DNAJB13, PIRT, ATP13A5, CD8B, NACA2, MROH6, PSTPIP1, MYL5, RAD9B, JAML, CALY, ANKRD63, GPR149, TMEM191C, GFRA3, ZNF556, OR10A2, GNAT2, RPL3L, C2orf80,
TUBB8, KCNRG, TNFSF13, ASPA, FFAR4, HSD3B7, MROH2B, KCNE2, CYP27B1, GYS2, MYL4, PRR29, PNLDC1, NPB, PCDHGA12, CYP4B1, BMP3, SLC37A2, BFSP2, CD68, CRX, RLN3, CRIP1, F2, COL15A1,
WNT8B, SPINK14, GPT, HES3, DRC5, C20orf202, ADRB3, C10orf53, SELL, TBX10, PRDM6, CNTN6, HNF1A, PDF, AVPR1A, SPATA31H1, PNMA6F, LITAFD, H2BK1, VXN, MINAR2, CCN5, GNGT2, SMCP, FAM131C,
CCR9, TMEM229A, FPR2, HRH1, SLFN11, LURAP1L, RSPH6A, NXPH4, TM4SF4, COX7A1, TLE6, RASAL3, MYOC, C1QTNF8, OR2A12, CYP3A4, TMEM236, FCER2, DAO, HES7, EDN3, CDH10, NREP, FAM209A, DRD2,
COX7B2, SLC22A24, KLK12, TTC16, LAIR1, OXSM, PRDM9, C18orf63, CSTA, ADGRA1, MAMDC4, C11orf91, NUTM1, CYP1A1, TEX12, CFAP47, UTS2R, B4GALNT1, SYNGR4, GPR62, HIGD2B, SH2D1B, TRIM7, RIN1, STRC,
B4GALNT2, NT5DC4, PTPN20, PRR35, KCNV1, ITGAD, MESP1, NLRP14, ZC3H12D, ANKRD53, EIF4E1B, KRTAP5-11, ADGRF5, IER5L, SERPINC1, PHOSPHO1, NBPF8, CD34, ZNF474, TIMP4, ZC3H11B, MORC1, NELL1, GHRH, NR2F2,
SPDEF, PALMD, LPO, FADS6, ZNF396, RTN4RL1, PRAM1, ZNF358, DENND1C, ALX3, CCN1, NOTO, MYBBP1A, CYTH3, RSU1, ACY1, CYB5B, LRRC37A3, HMBS, SLC35D3, CD37, ACAD9, CST6, QRICH1, IL23A,
ERN2, LGR6, RIC3, TMSB15A, NPRL2, SCG5, RWDD2A, TM2D2, IFIT1, ZNF497, IGDCC4, CPAMD8, CMYA5, BAZ1A, WWC1, FBXO5, CTNS, DCBLD2, DYDC2, ST7L, PSPC1, HSP90B1, TTLL6, CHD6, PTPN14,
BAX, CCDC8, ASB6, JADE3, FDX2, CBS, ATP4A, AXIN2, NDUFB4, TMCC2, SLC16A5, MACO1, SYCE2, MPP2, TTLL7

Decreased expression (111):
- HHAT (hedgehog acyltransferase)
- AK8 (adenylate kinase 8)
- SLC4A3 (solute carrier family 4 member 3)
- CALHM2 (calcium homeostasis modulator family member 2)
- SOX7 (SRY-box transcription factor 7)
- TENT5C (terminal nucleotidyltransferase 5C)
- C12orf60 (chromosome 12 open reading frame 60)
- SHLD3 (shieldin complex subunit 3)
- GABRB2 (gamma-aminobutyric acid type A receptor subunit beta2)
- SYCP1 (synaptonemal complex protein 1)
- PRELP (proline and arginine rich end leucine rich repeat protein)
- ERAS (ES cell expressed Ras)
- SGPP2 (sphingosine-1-phosphate phosphatase 2)
- C19orf84 (chromosome 19 open reading frame 84)
- JUN (Jun proto-oncogene, AP-1 transcription factor subunit)
- VSTM2B (V-set and transmembrane domain containing 2B)
- LRRC55 (leucine rich repeat containing 55)
- GNRHR (gonadotropin releasing hormone receptor)
- MUC20 (mucin 20, cell surface associated)
- THRSP (thyroid hormone responsive)
- ARID5B (AT-rich interaction domain 5B)
- FGF4 (fibroblast growth factor 4)
- SCIN (scinderin)
- NLRP9 (NLR family pyrin domain containing 9)
- GPR22 (G protein-coupled receptor 22)
- CIITA (class II major histocompatibility complex transactivator)
- LRRC56 (leucine rich repeat containing 56)
- PRKACA (protein kinase cAMP-activated catalytic subunit alpha)
- ABCG8 (ATP binding cassette subfamily G member 8)
- PON3 (paraoxonase 3)
- CLEC4A (C-type lectin domain family 4 member A)
- CEL (carboxyl ester lipase)
- ZGLP1 (zinc finger GATA like protein 1)
- HJV (hemojuvelin BMP co-receptor)
- CRACDL (CRACD like)
- SLC49A3 (solute carrier family 49 member 3)
- PRRT1B (proline rich transmembrane protein 1B)
- POLR1G (RNA polymerase I subunit G)
- AHNAK2 (AHNAK nucleoprotein 2)
- DDX43 (DEAD-box helicase 43)
- GDA (guanine deaminase)
- CYP2F1 (cytochrome P450 family 2 subfamily F member 1)
- CIMAP2 (ciliary microtubule associated protein 2)
- PEX12 (peroxisomal biogenesis factor 12)
- NOXA1 (NADPH oxidase activator 1)
- NRIP2 (nuclear receptor interacting protein 2)
- NPM2 (nucleophosmin/nucleoplasmin 2)
- CNBP (CCHC-type zinc finger nucleic acid binding protein)
- FAM222A (family with sequence similarity 222 member A)
- LRRC66 (leucine rich repeat containing 66)
- ZGRF1 (zinc finger GRF-type containing 1)
- CLDN10 (claudin 10)
- PSMB9 (proteasome 20S subunit beta 9)
- RIN3 (Ras and Rab interactor 3)
- ZNF157 (zinc finger protein 157)
- CEP295 (centrosomal protein 295)
- FAM149A (family with sequence similarity 149 member A)
- IFNLR1 (interferon lambda receptor 1)
- SLC37A3 (solute carrier family 37 member 3)
- TLE2 (TLE family member 2, transcriptional corepressor)
- TARDBP (TAR DNA binding protein)
- YAE1 (YAE1 maturation factor of ABCE1)
- PNMA8A (PNMA family member 8A)
- DST (dystonin)
- NPHP4 (nephrocystin 4)
- STYK1 (STY kinase 1)
- BMPER (BMP binding endothelial regulator)
- SMARCA5 (SNF2 related chromatin remodeling ATPase 5)
- RPLP2 (ribosomal protein lateral stalk subunit P2)
- PPM1K (protein phosphatase, Mg2+/Mn2+ dependent 1K)
- KLK13 (kallikrein related peptidase 13)
- SOD3 (superoxide dismutase 3)
- CRAMP1 (cramped chromatin regulator 1)
- FAM3B (FAM3 metabolism regulating signaling molecule B)
- HTRA3 (HtrA serine peptidase 3)
- KMT2D (lysine methyltransferase 2D)
- ZC3H10 (zinc finger CCCH-type containing 10)
- TEX30 (testis expressed 30)
- HLA-E (major histocompatibility complex, class I, E)
- GPR75-ASB3 (GPR75-ASB3 readthrough)
- KBTBD4 (kelch repeat and BTB domain containing 4)
- NAV1 (neuron navigator 1)
- HIBADH (3-hydroxyisobutyrate dehydrogenase)
- TBC1D23 (TBC1 domain family member 23)
- SH3GL3 (SH3 domain containing GRB2 like 3, endophilin A3)
- PDAP1 (PDGFA associated protein 1)
- PRP4K (pre-mRNA processing factor kinase PRP4K)
- ARSD (arylsulfatase D)
- PTPRN (protein tyrosine phosphatase receptor type N)
- RAB5IF (RAB5 interacting factor)
- INPP5F (inositol polyphosphate-5-phosphatase F)
- GALNT7 (polypeptide N-acetylgalactosaminyltransferase 7)
- KATNAL2 (katanin catalytic subunit A1 like 2)
- P2RY12 (purinergic receptor P2Y12)
- PIGQ (phosphatidylinositol glycan anchor biosynthesis class Q)
- IL27RA (interleukin 27 receptor subunit alpha)
- PIAS3 (protein inhibitor of activated STAT 3)
- MTFR1 (mitochondrial fission regulator 1)
- ZBTB7C (zinc finger and BTB domain containing 7C)
- TMA16 (translation machinery associated 16 homolog)
- KANK3 (KN motif and ankyrin repeat domains 3)
- MAPK1 (mitogen-activated protein kinase 1)
- PDCL (phosducin like)
- LINGO2 (leucine rich repeat and Ig domain containing 2)
- TSSK3 (testis specific serine kinase 3)
- TFPI2 (tissue factor pathway inhibitor 2)
- ESCO2 (establishment of sister chromatid cohesion N-acetyltransferase 2)
- CLTA (clathrin light chain A)
- UNC79 (unc-79 subunit of NALCN channel complex)
- WDR46 (WD repeat domain 46)
- SBNO2 (strawberry notch homolog 2)
